BRD-K20755323_-666_HCT116_6.0_h_40.0_um
Homo sapiens, Harmonizome dataset LINCS L1000 CMAP Signatures of Differentially Expressed Genes for Small Molecules

Set type: small molecule perturbation
Association: gene-small molecule associations by differential expression of gene following small molecule perturbation
Measurement: gene expression by L1000 assay

Increased expression (128):
1060P11.3, AARS1, ACKR3, AKR1C2, ANXA10, ARHGEF2, ASNS, ASS1, ATF3, ATF4, ATP2B1, BMAL2, BNIP3L, CARS1, CBS, CD55, CD58, CDKN1A, CEBPB, CEBPG, CHAC1, CKAP4, CLGN, CLIC4, COL1A1,
CREG1, CSRP1, CTH, CYP1B1, DDIT3, DDIT4, DDX3Y, DNAJB9, EGFR, EIF2AK3, EIF4EBP1, EPS8, EVI2A, FABP4, FHL2, FKBP11, FSTL1, G0S2, GADD45A, GADD45B, GALNT12, GARS1, GFPT1, GLRX, GPRC5A,
HERPUD1, HMOX1, HSP90B1, HSPA13, ID1, ID3, IER5, IFNAR1, IGFBP6, IGKV4-1, INHBA, KDELR3, KDM5D, KLF9, KRT19, KRT81, LAMB3, LIF, LIMCH1, LTBP1, MARCHF6, MOCOS, MT1F, MT1M, MTHFD2,
MUC5B, N4BP2L2, NEAT1, NFIL3, NNMT, NRP1, NUCB2, NUPR1, P4HA1, PCK2, PHGDH, PJA2, PLAT, PLAU, PLPP3, PPIC, PSAT1, PTGIS, RCAN1, RGCC, RIOK3, RNASE1, RPS4Y1, S100A2, S100P,
SEL1L3, SERPINB5, SHMT2, SLC38A2, SLC3A2, SLC7A1, SLC7A11, SLC7A7, SMAD3, SNAI2, SPINT2, SQSTM1, SRGN, STC2, TARS1, THBS1, TIMP3, TM6SF1, TPD52, TXNIP, TXNRD1, UAP1, UFM1, UGDH, VEGFA,
XBP1, YARS1, YBX3

Decreased expression (54):
TSPAN13, KANK1, TARP, DLK1, MXRA7, XIST, DMD, AMFR, VSNL1, TMCC1, TLE4, CADM1, IFI27, TENT5A, BEX1, FGFR3, BZW2, CCL5, MEIS1, CLU, FGFR2, ALDH7A1, QPRT, PEG10, FZD5,
TTC39A, CXCL9, ASRGL1, DNAJB1, TYRP1, ELP1, FCER1A, ITGB5, PLK1, CTSC, GREB1, ZCCHC14, TMPO, CD8A, KIF20A, S100A6, LGALS3, KLK11, LGALS3BP, PBX3, BCL11A, ROBO1, CCNB2, SEPTIN6, SPARC,
CWH43, IGFBP7, AFP, TNS1
